Silenced gene: B3GALT9
Species: Homo sapiens
Database: CM4AI KOLF21J CRISPRi Gene Perturbation Atlas, Harmonizome

Up-regulated genes (236):
PSD4, TMEM42, TUBA4B, IRF1, TTC1, TVP23A, LOC124902694, MAGEA4, TNFRSF14, ZNF646, LCAT, LAG3, GJA5, PSMA2, OLFML1, ACOX2, VCP, CD177, AFF4, CD22, MCCC2, MAMDC4, MIGA1, EGFL7, CPLX1,
HSPB7, HTATIP2, CNTF, NPIPB7, CCDC38, REXO2, FSHR, GNG5B, HSPA1L, CPO, PLPP4, RSAD2, TRPV3, PHF19, IGSF22, HAPSTR2, CNTN2, UPK3B, P2RX4, CAMK2B, SIM1, RPL29, CFAP47, TMPRSS7, MMP3,
PASD1, NICOL1, MFAP5, NECAB1, ZNF525, LGR5, BTK, TCP11, PAX6, PNMA8C, OR13A1, FGF17, KHDC3L, COPZ2, CASKIN1, ZNF404, TMC8, HTR6, SSR1, RMND5B, LYL1, LHFPL7, SLC8A3, BSND, RANBP3L,
SLC9B1, SVEP1, CTTN, MTMR1, SH3TC2, COA5, PON1, LRRC61, SPMIP7, CCND2, CHRNB2, ZCCHC10, HSPB2, P2RY13, ITIH2, ZMYND11, CH25H, DBH, ATP6V0A4, NEDD8, FAM43A, ZNF428, MINAR2, HOPX, AREG,
SCT, CIITA, CHAT, TOMM5, IER5L, CDKN1B, ZNF774, C1orf105, MYL12A, PECAM1, HUS1B, STARD3NL, TRAF3IP3, ATP6V1G2, CABP4, PSMB3, PTGDR2, ZER1, FKBP6, TMEM81, AP5S1, NPM2, FGFBP1, MACROD2, LMX1A,
NR2F2, KCNE4, IFITM3, HCLS1, NPIPA5, PRH2, DMRTB1, OVCH1, HTD2, FYB1, ZC3H11C, ATG4D, LRRC14, CLDN5, ERVV-2, LMOD2, LMOD3, MEF2B, CNTN6, UPK3BL2, C2CD4A, LNX2, APOBEC4, SMIM38, HNF1A,
CDH5, LONP1, ZNF730, AKNAD1, PLN, INHA, ISL1, NKX2-2, GSC, HOXD8, PVALEF, MST1, RPS27A, CLNK, UBE2M, SCGB1A1, ZNF77, CD72, ASIC3, FOXA3, ARHGDIB, ZIC4, OSR1, NYX, BGN,
GTF2IRD2B, BMX, DSG3, RASSF10, PCDHA1, GGN, DMRTC1B, IL22RA1, RAB40A, FIBIN, TMEM217, SIGLECL1, PSME1, IPO5, COTL1, DLK1, SERPINB11, ATP5MF, CPLANE2, CCDC87, NME8, MRPS35, H3-7, CCDC159, SLC36A2,
C5orf46, TMPRSS11F, CALHM4, AGR2, GRAP2, VWC2L, PTGER4, SPMIP11, ENOSF1, RTP3, PGM5, ERMN, CDKN2A, EIF3CL, FAM161B, PREX2, LHFPL3, AKAP3, ADRB3, C17orf114, GSTT2, CFAP251, RNF2, ENPP6, WDR11,
SSC5D, LYZL4, R3HDML, SGSM3, NRSN1, S100A2, PLAGL1, KRTAP13-4, SLCO4C1, MGAM, TPT1
